Organism: Homo sapiens
Source: Enrichr library LINCS L1000 Chem Pert
Set type: genes differentially expressed after treatment with a drug or compound
Resource: https://clue.io/

Up-regulated or higher (56):
- ACKR3 (atypical chemokine receptor 3)
- ACTN1 (actinin alpha 1)
- AKAP12 (A-kinase anchoring protein 12)
- ALDH3A1 (aldehyde dehydrogenase 3 family member A1)
- ARHGEF18 (Rho/Rac guanine nucleotide exchange factor 18)
- ATP1B1 (ATPase Na+/K+ transporting subunit beta 1)
- AUTS2 (activator of transcription and developmental regulator AUTS2)
- BAG3 (BAG cochaperone 3)
- BCL2A1 (BCL2 related protein A1)
- BIRC3 (baculoviral IAP repeat containing 3)
- BMP2 (bone morphogenetic protein 2)
- CCL20 (C-C motif chemokine ligand 20)
- CD9 (CD9 molecule)
- CEMIP2 (cell migration inducing hyaluronidase 2)
- CHERP (calcium homeostasis endoplasmic reticulum protein)
- CHST15 (carbohydrate sulfotransferase 15)
- CLIP2 (CAP-Gly domain containing linker protein 2)
- CLU (clusterin)
- CXCL8 (C-X-C motif chemokine ligand 8)
- EZR (ezrin)
- FAM107A (family with sequence similarity 107 member A)
- FN1 (fibronectin 1)
- FOXJ3 (forkhead box J3)
- GCLC (glutamate-cysteine ligase catalytic subunit)
- GREM1 (gremlin 1, DAN family BMP antagonist)
- HSPH1 (heat shock protein family H (Hsp110) member 1)
- IFI27 (interferon alpha inducible protein 27)
- IGF2BP3 (insulin like growth factor 2 mRNA binding protein 3)
- INPP1 (inositol polyphosphate-1-phosphatase)
- KCNK1 (potassium two pore domain channel subfamily K member 1)
- KLF10 (KLF transcription factor 10)
- KLF9 (KLF transcription factor 9)
- LUC7L3 (LUC7 like 3 pre-mRNA splicing factor)
- MAFF (MAF bZIP transcription factor F)
- MLF1 (myeloid leukemia factor 1)
- NPL (N-acetylneuraminate pyruvate lyase)
- PAK6 (p21 (RAC1) activated kinase 6)
- PDGFA (platelet derived growth factor subunit A)
- PRRC2C (proline rich coiled-coil 2C)
- RAB4A (RAB4A, member RAS oncogene family)
- RAMP1 (receptor activity modifying protein 1)
- RELB (RELB proto-oncogene, NF-kB subunit)
- SDC4 (syndecan 4)
- SFN (stratifin)
- SMAD3 (SMAD family member 3)
- SNN (stannin)
- SOX4 (SRY-box transcription factor 4)
- SOX9 (SRY-box transcription factor 9)
- SPTLC2 (serine palmitoyltransferase long chain base subunit 2)
- STK17A (serine/threonine kinase 17a)
- TNPO1 (transportin 1)
- TSC22D1 (TSC22 domain family member 1)
- UGDH (UDP-glucose 6-dehydrogenase)
- VGLL4 (vestigial like family member 4)
- XIST (X inactive specific transcript)
- ZYX (zyxin)

Down-regulated or lower (65):
- DLK1 (delta like non-canonical Notch ligand 1)
- SORL1 (sortilin related receptor 1)
- HPGD (15-hydroxyprostaglandin dehydrogenase)
- TSPAN6 (tetraspanin 6)
- PPA2 (inorganic pyrophosphatase 2)
- CLIC3 (CLIC family member 3)
- ATP8A1 (ATPase phospholipid transporting 8A1)
- BTG2 (BTG anti-proliferation factor 2)
- DCN (decorin)
- ORMDL2 (ORMDL sphingolipid biosynthesis regulator 2)
- NEB (nebulin)
- RPS4Y1 (ribosomal protein S4 Y-linked 1)
- SMC4 (structural maintenance of chromosomes 4)
- MRPS16 (mitochondrial ribosomal protein S16)
- GLO1 (glyoxalase I)
- CILP (cartilage intermediate layer protein)
- C2CD5 (C2 calcium dependent domain containing 5)
- DEPTOR (DEP domain containing MTOR interacting protein)
- PGRMC2 (progesterone receptor membrane component 2)
- LOX (lysyl oxidase)
- TXNDC9 (thioredoxin domain containing 9)
- CEP15 (centrosomal protein 15)
- ANOS1 (anosmin 1)
- CPD (carboxypeptidase D)
- SMYD3 (SET and MYND domain containing 3)
- PDCD4 (programmed cell death 4)
- OXA1L (OXA1L mitochondrial inner membrane insertase)
- G0S2 (G0/G1 switch 2)
- CD24 (CD24 molecule)
- PPP3CB (protein phosphatase 3 catalytic subunit beta)
- CAPN3 (calpain 3)
- MRPL12 (mitochondrial ribosomal protein L12)
- DOK5 (docking protein 5)
- HDAC6 (histone deacetylase 6)
- SCGB1D2 (secretoglobin family 1D member 2)
- H1-0 (H1.0 linker histone)
- TIMM8B (translocase of inner mitochondrial membrane 8 homolog B)
- GYG2 (glycogenin 2)
- AMIGO2 (adhesion molecule with Ig like domain 2)
- AGA (aspartylglucosaminidase)
- ITM2A (integral membrane protein 2A)
- DBI (diazepam binding inhibitor, acyl-CoA binding protein)
- PAFAH1B3 (platelet activating factor acetylhydrolase 1b catalytic subunit 3)
- NME1 (NME/NM23 nucleoside diphosphate kinase 1)
- NIPSNAP1 (nipsnap homolog 1)
- GPX7 (glutathione peroxidase 7)
- ABCA8 (ATP binding cassette subfamily A member 8)
- TPM1 (tropomyosin 1)
- DENND2D (DENN domain containing 2D)
- LOXL1 (lysyl oxidase like 1)
- IGHM (immunoglobulin heavy constant mu)
- TMSB15A (thymosin beta 15A)
- TST (thiosulfate sulfurtransferase)
- OLFM4 (olfactomedin 4)
- ERBB2 (erb-b2 receptor tyrosine kinase 2)
- CXCL12 (C-X-C motif chemokine ligand 12)
- GPX1 (glutathione peroxidase 1)
- SFRP4 (secreted frizzled related protein 4)
- CHMP4A (charged multivesicular body protein 4A)
- VTCN1 (V-set domain containing T cell activation inhibitor 1)
- HOXD1 (homeobox D1)
- ENPP1 (ectonucleotide pyrophosphatase/phosphodiesterase 1)
- EEF1D (eukaryotic translation elongation factor 1 delta)
- KCNS3 (potassium voltage-gated channel modifier subfamily S member 3)
- CHI3L1 (chitinase 3 like 1)

Gene list: LJP006 HT29 24H-AT-7519-0.37
